K562 BARICITINIB 1ΜM 24H
Homo sapiens, Enrichr library Sciplex Drug Perturbation Signatures 2025

Set type: genes differentially expressed after treatment with a drug or compound
Resource: https://jaspar.elixir.no/

Up-regulated or higher (499):
ABCA3, ACTR2, ACYP2, ADAM10, ADAM17, ADARB1, ADGRB3, ADH5, ADNP, ADNP2, AFF4, AFG3L2, AFTPH, AGMO, AHI1, AK1, AKAP1, AKAP9, ALDH16A1, ALG8, ALPK1, AMFR, ANK3, ANKRD26, ANKRD27,
ANP32A, ANXA1, AP2S1, AP3B1, APPBP2, AQR, ARFGEF1, ARHGAP5, ARHGAP6, ARHGEF2, ARL13B, ARMC8, ARTN, ASAP1, ASXL2, ATP11B, ATP1A4, ATP2A2, ATP5MC3, ATRX, AUH, AUNIP, AVL9, BBLN, BCAP31,
BCAT1, BCR, BIRC6, BTG1, C2CD5, CABIN1, CALU, CAP1, CAPZB, CARM1, CCDC91, CCT2, CCT5, CD46, CDC42, CDC42BPA, CDK5RAP2, CDKN1C, CELF1, CENPP, CFLAR, CHD4, CHD8, CHST11, CLIC1,
CMBL, COMMD1, COPA, CPEB4, CPSF6, CRADD, CSMD1, CTSB, CTSC, CTTN, CUL1, CYB5D2, DCHS2, DDI2, DDX39B, DENND1A, DEPDC5, DLG5, DNAJC1, DNPEP, DOCK11, DOCK9, DPF2, DTNBP1, DYNC2I1,
DYRK1A, EFCAB14, EIF3B, EIF3D, EIF3K, EIF3M, EIF4B, EIF5B, ELOVL7, ELP4, EMC1, ENO1, ENPP3, ENTPD4, EPHB6, EPRS1, ERC2, ERI1, ERO1B, ESYT2, EXOC6, EYA3, FASN, FAU, FBXO9,
FBXW11, FDFT1, FGF13, FGFR1OP2, FGGY, FKBP3, FKTN, FLNA, FLNC, FLOT1, FNBP4, FOXP1, FOXRED2, FTO, FYCO1, GALK2, GALNT5, GAPDH, GATA1, GCN1, GDNF, GEN1, GJB2, GLG1, GLO1,
GMPR, GNL1, GOLGA2, GOLT1A, GPC5, GRAMD1A, GRAP2, GSPT1, H1-10, H2BC11, H3-3B, HBA1, HBE1, HBG1, HBG2, HECTD4, HEPH, HIBADH, HMGXB3, HNRNPA1, HNRNPD, HNRNPR, HNRNPU, HOMER1, HS2ST1,
HSP90AA1, HSP90AB1, HSPA4, HSPD1, IBTK, IGF1R, IGF2R, IGFBP4, IMMP2L, INTS1, INTS7, IPO11, IRF2BPL, ITPR1, ITPRIP, JPT1, KAZN, KDM4B, KEAP1, KEL, KHSRP, KIF16B, KIF21A, KIF22, KIF2A,
KIF2C, KIF5B, KIFAP3, KIFC3, KRT18, KRT19, KRT8, LARP1, LARP1B, LBR, LCOR, LDLR, LOC112694756, LPIN1, LRIF1, LRP10, LTBP1, LTN1, LUZP1, LYPLA1, MANBA, MAP3K7, MAP4K3, MAPKAPK2, MARCHF6,
MARK3, MAVS, MBOAT2, MCM6, MDH2, MDN1, MECR, MED12, MED28, MEF2C, MFGE8, MFSD12, MGA, MIER1, MIPOL1, MITF, MLXIP, MRPL13, MRPL20, MRTFA, MRTO4, MSR1, MTHFR, MYH10, MYL6B,
MYO1D, MYO3B, NADK, NAP1L1, NAP1L4, NASP, NCAM2, NCKAP1, NCLN, NCOA3, NCOA6, NDUFB9, NDUFS8, NEDD4L, NEK7, NEMF, NFATC2IP, NFIA, NIPSNAP2, NLK, NOC2L, NOL10, NOL3, NPLOC4, NR1H2,
NR2C1, NR3C1, NRIP1, NSD3, NT5C2, NUCKS1, NUDC, NUDCD3, NUDT3, NUP188, NUP205, NUP214, NUP43, OAZ1, OGT, OPN3, ORC6, OSBPL5, OSBPL8, OTUD4, P2RX1, PA2G4, PCCA, PCMT1, PDLIM5,
PDPR, PDS5A, PHACTR1, PHB2, PHF14, PI4KA, PICALM, PIK3CA, PIK3CB, PILRB, PITHD1, PKN1, PLIN3, PMS1, POLR2A, PPIA, PPM1F, PPP1R16B, PPP1R9B, PPP2CB, PPP6R2, PRDM2, PRDX1, PRDX5, PRKAR2B,
PRKCA, PRKCB, PRKDC, PRKRIP1, PROS1, PSMD5, PTGER3, PTGES3, PTOV1, PTPN1, PTPN18, PTPN7, PUM1, RAB1A, RAB3GAP2, RAB40C, RAB7A, RABEP1, RACK1, RAD51B, RALGAPB, RAN, RAPGEF2, RBBP4, RBBP6,
RBM19, REEP5, REPS1, RFC2, RFWD3, RHEB, RICTOR, RLF, RMDN3, RNASE7, RNF19A, RNF216, RNGTT, RPL13A, RPL23, RPL23A, RPL27A, RPL32, RPL37, RPL5, RPL7L1, RPL8, RPLP0, RPLP1, RPLP2,
RPP38, RPS17, RPS19, RPS23, RPS28, RPS3, RPS5, RRBP1, RRP1B, RYBP, SAMD4A, SCD, SCMH1, SDF2L1, SEC62, SEPTIN7, SF3A3, SF3B2, SLC25A16, SLC25A21, SLC25A36, SLC27A4, SLC38A1, SLC38A10, SLC39A10,
SLC39A6, SLC5A3, SLC9A8, SLCO2B1, SMCHD1, SMG1, SMG5, SMYD3, SNRPA, SNU13, SPTA1, SQSTM1, SRMS, SRRM1, ST6GAL1, STAT3, STIL, STIM1, STK24, SUMF2, SWI5, TASP1, TCERG1, TCF12, TCF20,
TEC, TENM1, TEX2, TFF1, TFPI, THAP12, THOC1, THOC2, THRAP3, THUMPD2, TIMP1, TLN1, TMED9, TMEM116, TMEM135, TMEM164, TMTC3, TNNT1, TOMM20, TPT1, TRAF3, TRIM44, TRIM56, TTC28, TTL,
TUBA1B, TUBB, TUBGCP4, TXLNA, TXN2, UBA1, UBB, UBE2B, UBE2E3, UBE2L3, UBE2M, UBN1, UBXN7, UPF1, UPF3B, UQCRH, USP1, USP34, USP4, USP48, USP9X, VARS1, VEPH1, VIM, VPS13B,
VPS54, VWA8, WAPL, WASF2, WDR26, WDR59, WDR7, WWC2, XPO1, XPO6, XRN1, YBX1, YIF1B, YTHDF3, ZBTB11, ZCCHC7, ZEB2, ZHX3, ZMYND8, ZNF106, ZNF394, ZNF518A, ZNF644, ZNHIT6

Down-regulated or lower (499):
RBM33, RUNX1, CBX1, ANKIB1, HMGA1, DNA2, B4GALT5, NFX1, NMU, ATF7IP2, CFAP20DC, YWHAE, CTNNA1, KHDC4, ATP6V1E1, CEP152, TFRC, COA1, EIF4G2, ZNRF3, KHDRBS1, STEAP1B, CAPN2, ARID1B, UBE2H,
TNPO2, TGFB1, IPMK, MRPL4, DHX29, SMIM44, RHAG, RFX7, KMT2A, GYS1, ITSN2, BCL2L13, RNF24, KDM6A, MCFD2, PSPC1, FBXO34, AHCYL1, QSER1, LRCH3, PDSS2, GFOD1, GPHN, PDSS1, AMBRA1,
SYNRG, ATP6V0E1, UBAC2, ARID2, COASY, DNAH14, RNF111, PPP2R5E, HACD3, SLC40A1, ITFG1, SNX6, ATP13A3, TET1, ACSM3, RAB2A, RCC1, XRRA1, SLC35E1, SEL1L3, SLC45A4, ZNF587, ANGPT1, HIPK3, RANBP9,
ANXA2, PPHLN1, CORO1C, RRP36, TAF1, MEF2A, MOB1B, SREBF1, KIF11, YES1, TMEM41B, GATD1, NEK1, CD2AP, FNDC3B, ROCK2, LRP12, EPC1, ZDHHC14, MARCHF3, YIPF4, BAZ2B, GATAD2B, MAML2, SCAP,
SPTLC2, SRSF10, MAST2, CCSER2, GRHPR, CERS6, GNPAT, MAP4K4, ASL, PACSIN2, PPM1G, EIF2B3, PPME1, ANKS1A, CBFA2T3, FKBP5, HAUS6, ZNF804A, HELZ, AKAP8, ANKRD11, KANTR, SON, BICRAL, ZFAND3,
HERC1, EIF2AK2, LSM14A, ETNK1, STX12, ETV6, PLCD1, PIK3C2A, SERINC5, TIAM2, RBFOX2, SCAF11, SET, PPP1R21, DNM2, RCOR3, H4C8, SPG11, SCAI, SRPK2, DCTN4, FBXO42, TBCK, RALY, WRN,
NPM1, AKIRIN1, METTL15, CLIC4, CSTPP1, HP1BP3, RTN4, SPOPL, TBC1D5, RPS27A, GCLM, HSD17B11, PRKD2, MGAT5, SUSD1, SUPT3H, ST8SIA6, LMBR1, NFYC, TTI1, ATP2A3, ARHGAP11B, EMC3, PRELID2, KDM3B,
SPATA17, MMS22L, AKIRIN2, PPIL2, NDC1, P4HB, BLZF1, SUPT16H, RAI14, SORCS1, ERCC8, CAVIN1, USP6NL, RRM1, JMJD1C, RASSF3, MAN1A1, HSPA5, DEAF1, ZMYM5, KPNA1, ETFA, USP36, CCAR1, NR6A1,
NAV1, NT5DC1, CFAP161, MBD4, FNBP1, GIGYF2, MBNL1, MYH9, TPM4, LPGAT1, RNF217, FOXK1, VKORC1L1, SH3GLB1, PKNOX1, UIMC1, DHX15, SIK3, HIPK2, ABCC5, CLASP1, TNKS, GOLGA8B, CTNNBL1, CORO2A,
YTHDF2, AFG2A, ZCCHC8, LIN9, PABPC1, PRPF40A, GAB2, CR1L, RIPK1, CXXC5, BPTF, RBM39, MROH1, PCSK6, DSCAM, NCAPG2, TNRC6B, TAOK3, SCLT1, SGO1, AGFG1, WDR20, ZNF846, GNA12, ESRRB,
ACER3, PDZD8, PIP5K1C, DDX50, MTREX, SPATS2L, UNKL, ADAMTS3, VEZT, DCAF6, NOP58, PDE4A, DIP2B, VRK1, NIBAN1, RPRD1A, FAM171A1, RERE, KIF13A, RFC3, PDIA4, EP400, ANLN, RPS6KC1, APLP2,
USO1, RELN, DESI2, CRPPA, NIPBL, PROC, KCTD11, GSR, TFDP2, SEC24A, CYB5R3, SUZ12, GLYR1, FANCL, MPZL1, PLAGL1, RABGAP1L, DAPK1, NRDC, ARID3A, SETD2, SMAD3, PIAS1, CDC42SE2, MAPKAP1,
DENND5A, HNRNPLL, SEPTIN9, NFE2L2, ATF6, FUBP3, NR2C2, AATF, SRPK1, TNPO1, RABGAP1, DMD, ARL15, TNIK, QKI, TSLIG1, TBL1XR1, RUFY2, FOXJ3, MYO1E, ZNF638, PAQR3, GDA, MLH1, NLRP1,
CNKSR3, ZYG11B, CBL, ZNF292, UBE2G2, STK4, CTBP2, ABO, TWSG1, GTF2IRD1, MRRF, ARID4B, SMC1A, VOPP1, SLC31A1, PDIA3, CPEB3, DIAPH3, GPCPD1, NRF1, PPP1CA, IDE, LNPK, ERGIC1, PSMA1,
ABCC4, ELL, MIMS1, COG5, COMMD10, ZNF148, SENP5, NSD2, MAP3K4, ZZEF1, ANKMY1, BRAF, CLSTN1, SETD5, CNOT4, SGMS1, TNRC18, PAFAH1B2, STT3B, MSH2, TGFBR3, VCL, MAP4, OSBPL3, PTBP2,
MLLT10, STAT5A, CLCN3, TUFM, RPS8, TAF12, CNOT10, FBXW7, SETD3, KIDINS220, GINM1, GABRG3, TAF3, YARS1, GDI2, LAPTM5, CKAP2, KANSL1, SCFD2, RFX3, SEC61A1, HMBOX1, FLNB, DHRS7B, PDXK,
DOCK2, IKBIP, CSE1L, MAPK6, PIBF1, PEAK1, MAN2A1, ASH1L, PRKAA1, MEIS2, UBR3, HIVEP1, PPFIA1, INTS6L, SLC2A3, TMPO, BRCA1, POLA1, ZC3HC1, NSD1, RALGDS, KNL1, SMARCC1, XRCC4, GABRA3,
NPRL3, KMT2C, DLGAP3, LCORL, ZBTB38, PSMD14, CMIP, XRCC2, SLC44A5, SPAG9, FANCI, PLCL1, PRC1, GALNT15, PANK3, SLC20A2, CDK19, WDR27, LIMK1, NOL9, AFF1, CCT3, STXBP5, PARD3, TYRO3,
PIEZO1, SLC25A42, PAFAH1B1, RAD18, TMEM131L, ATP2B4, ECPAS, FAM168B, CKAP5, TRPC4AP, CKAP2L, VWDE, SLC7A11, CCNY, FBXO11, BMPR2, RB1CC1, SLC43A3, MBNL2, DHX37, AGAP3, CD81, LASP1, PMEPA1, BMP2K,
ASXL1, DIP2A, INCENP, CLASP2, FAM13A, WNK1, CDCA2, DMWD, ICE1, FBXL13, PIGU, IGF2BP2, RC3H1, RBM6, PCDH9, ACBD6, PCGF3, ATP1B3, CNOT6, METAP1, OGDH, SPAST, USP15, MON2
